LJP005 SKBR3 24H-NVP-BEZ235-0.37
Homo sapiens, Enrichr library LINCS L1000 Chem Pert

Set type: genes differentially expressed after treatment with a drug or compound
Resource: https://clue.io/

Up-regulated or higher (134):
- DUSP1 (dual specificity phosphatase 1)
- UBXN7 (UBX domain protein 7)
- GPNMB (glycoprotein nmb)
- H2BC5 (H2B clustered histone 5)
- MYOF (myoferlin)
- IER5 (immediate early response 5)
- MXI1 (MAX interactor 1, dimerization protein)
- FOXO3 (forkhead box O3)
- NDRG1 (N-myc downstream regulated 1)
- IFITM1 (interferon induced transmembrane protein 1)
- IDS (iduronate 2-sulfatase)
- GPR37 (G protein-coupled receptor 37)
- TRIM22 (tripartite motif containing 22)
- GALNT6 (polypeptide N-acetylgalactosaminyltransferase 6)
- CDK7 (cyclin dependent kinase 7)
- CIRBP (cold inducible RNA binding protein)
- AMIGO2 (adhesion molecule with Ig like domain 2)
- KLHL24 (kelch like family member 24)
- TSC22D1 (TSC22 domain family member 1)
- SCGB2A1 (secretoglobin family 2A member 1)
- DEPTOR (DEP domain containing MTOR interacting protein)
- JUP (junction plakoglobin)
- MX1 (MX dynamin like GTPase 1)
- CTSZ (cathepsin Z)
- HNRNPA1 (heterogeneous nuclear ribonucleoprotein A1)
- NT5E (5'-nucleotidase ecto)
- CAMK2N1 (calcium/calmodulin dependent protein kinase II inhibitor 1)
- MLPH (melanophilin)
- CTSL (cathepsin L)
- ANXA1 (annexin A1)
- CDKN1B (cyclin dependent kinase inhibitor 1B)
- BACE2 (beta-secretase 2)
- GRB7 (growth factor receptor bound protein 7)
- MAP7 (microtubule associated protein 7)
- ABCG1 (ATP binding cassette subfamily G member 1)
- CD99 (CD99 molecule (Xg blood group))
- SYF2 (SYF2 pre-mRNA splicing factor)
- RGS10 (regulator of G protein signaling 10)
- CDKN1C (cyclin dependent kinase inhibitor 1C)
- VEGFA (vascular endothelial growth factor A)
- LGALS3 (galectin 3)
- ABCA5 (ATP binding cassette subfamily A member 5)
- CEACAM6 (CEA cell adhesion molecule 6)
- CD55 (CD55 molecule (Cromer blood group))
- SPDEF (SAM pointed domain containing ETS transcription factor)
- CYTH1 (cytohesin 1)
- SWAP70 (switching B cell complex subunit SWAP70)
- PDLIM5 (PDZ and LIM domain 5)
- GDF15 (growth differentiation factor 15)
- POLR1D (RNA polymerase I and III subunit D)
- IRS1 (insulin receptor substrate 1)
- TMEM63A (transmembrane protein 63A)
- TWIST1 (twist family bHLH transcription factor 1)
- MGLL (monoglyceride lipase)
- KLHDC2 (kelch domain containing 2)
- LRP10 (LDL receptor related protein 10)
- EIF3D (eukaryotic translation initiation factor 3 subunit D)
- PTX3 (pentraxin 3)
- SFRP4 (secreted frizzled related protein 4)
- LXN (latexin)
- POLD4 (DNA polymerase delta 4, accessory subunit)
- PDP1 (pyruvate dehydrogenase phosphatase catalytic subunit 1)
- MAFF (MAF bZIP transcription factor F)
- KCNN4 (potassium calcium-activated channel subfamily N member 4)
- GULP1 (GULP PTB domain containing engulfment adaptor 1)
- CST1 (cystatin SN)
- ANXA4 (annexin A4)
- IGBP1 (immunoglobulin binding protein 1)
- LOX (lysyl oxidase)
- EFNA1 (ephrin A1)
- ANKRA2 (ankyrin repeat family A member 2)
- LIMS1 (LIM zinc finger domain containing 1)
- MVP (major vault protein)
- PRAME (PRAME nuclear receptor transcriptional regulator)
- PLEKHA5 (pleckstrin homology domain containing A5)
- STC1 (stanniocalcin 1)
- GMPR (guanosine monophosphate reductase)
- KDM3A (lysine demethylase 3A)
- CCNG2 (cyclin G2)
- ERBB3 (erb-b2 receptor tyrosine kinase 3)
- PLIN2 (perilipin 2)
- RAP1GAP (RAP1 GTPase activating protein)
- VIM (vimentin)
- DAPK1 (death associated protein kinase 1)
- LIMK2 (LIM domain kinase 2)
- EXPH5 (exophilin 5)
- AHNAK (AHNAK nucleoprotein)
- GSN (gelsolin)
- CAMLG (calcium modulating ligand)
- SP100 (SP100 nuclear body protein)
- GCC2 (GRIP and coiled-coil domain containing 2)
- ERBB2 (erb-b2 receptor tyrosine kinase 2)
- SNHG32 (small nucleolar RNA host gene 32)
- SAT1 (spermidine/spermine N1-acetyltransferase 1)
- S100P (S100 calcium binding protein P)
- H2AC6 (H2A clustered histone 6)
- ATP9A (ATPase phospholipid transporting 9A)
- MYRF (myelin regulatory factor)
- RAB31 (RAB31, member RAS oncogene family)
- DUSP4 (dual specificity phosphatase 4)
- HLA-E (major histocompatibility complex, class I, E)
- ELF3 (E74 like ETS transcription factor 3)
- TSC22D3 (TSC22 domain family member 3)
- ACSM3 (acyl-CoA synthetase medium chain family member 3)
- RPL36 (ribosomal protein L36)
- MARCKS (myristoylated alanine rich protein kinase C substrate)
- CANT1 (calcium activated nucleotidase 1)
- FZD6 (frizzled class receptor 6)
- SQSTM1 (sequestosome 1)
- TUBA1A (tubulin alpha 1a)
- FXR1 (FMR1 autosomal homolog 1)
- FTH1 (ferritin heavy chain 1)
- EIF4B (eukaryotic translation initiation factor 4B)
- RIN3 (Ras and Rab interactor 3)
- BNIP3L (BCL2 interacting protein 3 like)
- SLC67A1 (solute carrier family 67 member 1)
- HBP1 (HMG-box transcription factor 1)
- INPP4B (inositol polyphosphate-4-phosphatase type II B)
- RCBTB2 (RCC1 and BTB domain containing protein 2)
- SECISBP2L (SECIS binding protein 2 like)
- LCN2 (lipocalin 2)
- PLAGL1 (PLAG1 like zinc finger 1)
- FOXO4 (forkhead box O4)
- LGALS1 (galectin 1)
- ZNF217 (zinc finger protein 217)
- HES1 (hes family bHLH transcription factor 1)
- TFPI2 (tissue factor pathway inhibitor 2)
- GABRP (gamma-aminobutyric acid type A receptor subunit pi)
- TRIM2 (tripartite motif containing 2)
- ACTA2 (actin alpha 2, smooth muscle)
- PRSS8 (serine protease 8)
- IRS2 (insulin receptor substrate 2)
- HNMT (histamine N-methyltransferase)
- LDHB (lactate dehydrogenase B)

Down-regulated or lower (114):
HIGD1A, PODXL, MCM10, CSE1L, JCHAIN, PGC, RPA3, ENO1, CCL19, FGL2, EIF4E, TSPAN8, NME1, GINS2, SNRNP25, RANBP1, DNM1L, HSPA1A, KRT13, SELENOT, JPT1, POLR3K, ADH1B, IGHM, ATP6V0E2,
PPIF, PPIC, DHRS2, ZWINT, SRM, MYBL2, IGKV4-1, OLFM1, PSME3, CDK1, MARS1, ABCF2, PBK, AGT, ASNS, CKS2, MAGEA3, PYCR1, C1QBP, DCXR, PHGDH, CDC7, SUV39H1, CTPS1, MTCH2,
H4C3, MYCBP, CCND3, EZH2, KPNA2, BIRC5, HNRNPAB, ALG8, PON3, RBBP8, GCLM, MAGEA6, PHB1, ID1, NDUFB2, ICMT, LPL, TUBG1, HSPH1, PRPS1, DTL, CYB5A, NUSAP1, TYMS, CLU,
GZMK, RTN1, H2AZ1, PCCB, POP5, LTF, CCND2, PARP2, CDC25A, KRT5, GINS1, CYCS, SPP1, SFTPB, TMEM97, EBP, S100A2, RRM2, CCNA2, RAB5IF, PTTG1, GSTM3, FEN1, STMN1, IGKV1-5,
C4BPA, ABAT, SRSF7, MRPL3, NAT1, PCNA, PRDX2, LCP1, MGP, IGL, SERPINA1, PCOLCE2, IGHD, CDKN3
